Gene list: CPC007 HA1E 6H-mls-0390982-10.0
Species: Homo sapiens
Database: Enrichr library LINCS L1000 Chem Pert
Set type: genes differentially expressed after treatment with a drug or compound
Resource: https://clue.io/

Up-regulated or higher (48):
- LHFPL6 (LHFPL tetraspan subfamily member 6)
- ECEL1 (endothelin converting enzyme like 1)
- BMP15 (bone morphogenetic protein 15)
- ILK (integrin linked kinase)
- PIGF (phosphatidylinositol glycan anchor biosynthesis class F)
- GZMA (granzyme A)
- ZNF446 (zinc finger protein 446)
- XBP1 (X-box binding protein 1)
- CYP51A1 (cytochrome P450 family 51 subfamily A member 1)
- CERS4 (ceramide synthase 4)
- C1orf35 (chromosome 1 open reading frame 35)
- PDPK1 (3-phosphoinositide dependent protein kinase 1)
- BCL10 (BCL10 immune signaling adaptor)
- APEH (acylaminoacyl-peptide hydrolase)
- ARTN (artemin)
- SLC14A2 (solute carrier family 14 member 2)
- ARID5B (AT-rich interaction domain 5B)
- SHTN1 (shootin 1)
- PAF1 (PAF1 component of Paf1/RNA polymerase II complex)
- AGFG2 (ArfGAP with FG repeats 2)
- NPRL2 (NPR2 like, GATOR1 complex subunit)
- AFF1 (ALF transcription elongation factor 1)
- CLDN15 (claudin 15)
- BMP10 (bone morphogenetic protein 10)
- SYK (spleen associated tyrosine kinase)
- ACSBG1 (acyl-CoA synthetase bubblegum family member 1)
- ERG (ETS transcription factor ERG)
- CCL5 (C-C motif chemokine ligand 5)
- ARL6IP4 (ARF like GTPase 6 interacting protein 4)
- ZBTB35 (zinc finger and BTB domain containing 35)
- ATOSB (atos homolog B)
- ATP5ME (ATP synthase membrane subunit e)
- AKR1C3 (aldo-keto reductase family 1 member C3)
- PAX8 (paired box 8)
- CORIN (corin, serine peptidase)
- ALDOB (aldolase, fructose-bisphosphate B)
- AGO2 (argonaute RISC catalytic component 2)
- LHCGR (luteinizing hormone/choriogonadotropin receptor)
- ATXN2L (ataxin 2 like)
- CPN2 (carboxypeptidase N subunit 2)
- CDK10 (cyclin dependent kinase 10)
- ARHGAP19 (Rho GTPase activating protein 19)
- DCUN1D4 (defective in cullin neddylation 1 domain containing 4)
- CLDN7 (claudin 7)
- EHMT1 (euchromatic histone lysine methyltransferase 1)
- IL22RA1 (interleukin 22 receptor subunit alpha 1)
- ATP5PO (ATP synthase peripheral stalk subunit OSCP)
- CEP72 (centrosomal protein 72)

Down-regulated or lower (51):
- LST1 (leukocyte specific transcript 1)
- ALDOA (aldolase, fructose-bisphosphate A)
- CLEC1B (C-type lectin domain family 1 member B)
- ZNF79 (zinc finger protein 79)
- TLE1 (TLE family member 1, transcriptional corepressor)
- CRYZ (crystallin zeta)
- PRLH (prolactin releasing hormone)
- IL1R2 (interleukin 1 receptor type 2)
- ZNHIT2 (zinc finger HIT-type containing 2)
- CTSZ (cathepsin Z)
- CEBPB (CCAAT enhancer binding protein beta)
- ASGR2 (asialoglycoprotein receptor 2)
- ALDH9A1 (aldehyde dehydrogenase 9 family member A1)
- OR7C1 (olfactory receptor family 7 subfamily C member 1)
- DRD1 (dopamine receptor D1)
- ZNHIT6 (zinc finger HIT-type containing 6)
- CBLL1 (Cbl proto-oncogene like 1)
- CDKN2A (cyclin dependent kinase inhibitor 2A)
- LITAF (lipopolysaccharide induced TNF factor)
- ABCC3 (ATP binding cassette subfamily C member 3)
- DCAF6 (DDB1 and CUL4 associated factor 6)
- MCTP1 (multiple C2 and transmembrane domain containing 1)
- CPOX (coproporphyrinogen oxidase)
- IL16 (interleukin 16)
- EPS8 (EGFR pathway substrate 8, signaling adaptor)
- TADA3 (transcriptional adaptor 3)
- RETREG2 (reticulophagy regulator family member 2)
- ADRA1A (adrenoceptor alpha 1A)
- CCDC25 (coiled-coil domain containing 25)
- MTHFD2 (methylenetetrahydrofolate dehydrogenase (NADP+ dependent) 2, methenyltetrahydrofolate cyclohydrolase)
- TMEM230 (transmembrane protein 230)
- CHRNA2 (cholinergic receptor nicotinic alpha 2 subunit)
- APLNR (apelin receptor)
- CCNC (cyclin C)
- C11orf71 (chromosome 11 open reading frame 71)
- PPP1CA (protein phosphatase 1 catalytic subunit alpha)
- PLEKHH3 (pleckstrin homology, MyTH4 and FERM domain containing H3)
- CHML (CHM like Rab escort protein)
- CRIM1 (cysteine rich transmembrane BMP regulator 1)
- FRS2 (fibroblast growth factor receptor substrate 2)
- MAP2K2 (mitogen-activated protein kinase kinase 2)
- ABCF2 (ATP binding cassette subfamily F member 2)
- KAZALD1 (Kazal type serine peptidase inhibitor domain 1)
- CTSS (cathepsin S)
- GABBR2 (gamma-aminobutyric acid type B receptor subunit 2)
- CD320 (CD320 molecule)
- HDGFL3 (HDGF like 3)
- IGHM (immunoglobulin heavy constant mu)
- CCKBR (cholecystokinin B receptor)
- CAMK2B (calcium/calmodulin dependent protein kinase II beta)
- PAGR1 (PAXIP1 associated glutamate rich protein 1)
